# Levofloxacin-739 mg/kg in Water-Rat-Heart-5d

Organism: Rattus norvegicus
Source: Enrichr library DrugMatrix
Set type: genes differentially expressed in rat or human cells and tissues after a compound
Resource: https://ntp.niehs.nih.gov/drugmatrix/

Up-regulated or higher (295):
Abra, Acaa2, Acadl, Acadm, Acadvl, Acox1, Acp6, Acsl1, Acta2, Actn2, Acy1, Adam15, Adamts9, Adprhl1, Ak3, Aldh3a2, Amfr, Anxa1, Anxa5, Ap2m1, Apbb2, Apoo, Araf, Arhgap21, Arl2bp,
Arrdc2, Atf3, Atp5f1d, Atp5mf, Atp6v0e2, Bag3, Bag6, Baiap2, Bckdk, Bpnt1, Bsg, Btbd10, C1qb, Calm2, Capg, Card19, Cav1, Cblb, Ccl5, Ccn2, Ccnd2, Ccng1, Cd36, Cd63, Cd74,
Cdv3l1, Cebpd, Chchd3, Chkb, Chpt1, Cisd3, Ckm, Clic5, Cltc, Cnot8, Coa5, Coq3, Cox10, Cox5a, Cox6a2, Cox7b, Cpt1b, Cs, Csrp1, Csrp3, Ctsd, Cyp4b1, Dab2ip, Dars1, Dcn,
Depp1, Dhrs7c, Dmac1, Dnaaf9, Dot1l, Dsp, Dusp3, Echs1, Eci3, Eef1b2, Ehd2, Emc3, Enc1, Ephx2, Eps8, Esam, F3, Fabp4, Fam107a, Fgl2, Fhl1, Fkbp5, Fmc1, Fos, Fth1,
Gadd45a, Galnt2, Glul, Golga7, Gpihbp1, Gsap, Gstp1, Guk1, Hadhb, Hcfc1r1, Hipk1, Hprt1, Hrc, Hspa5, Hspa8, Hspb7, Htra3, Icam1, Idh3g, Ifngr1, Ifrd1, Inpp5a, Isyna1, Itgb1, Itgb1bp2,
Ivd, Ivns1abp, Jade1, Jam2, Jtb, Kank1, Kcna2, Kcnt1, Kdelr1, Kdelr2, Kgd4, Khdc4, Klf9, Kmt2b, Lamb2, Lamp1, Lamp2, Lamtor1, Ldha, Ldhal1, Ldhb, Lgals3, Lmcd1, LOC100125365, LOC120101643,
Lrg1, Ltap1, Ltbp4, Lypla1, Lyve1, Man1c1, Mfn2, Mgll, Mgp, Mlip, Mlycd, Mpc1, Msl3, Mybpc3, Myh9, Mylk3, Napa, Ndufa10l1, Ndufa3, Ndufb10, Ndufb8, Ndufs6, Nek7, Nploc4, Nrbp1,
Obscn, P4hb, Palm2akap2, Park7, Pde4dip, Pdk1, Pdk2, Pdk4, Pdlim3, Pecam1, Penk, Pfdn2, Pfkm, Pgp, Phlda1, Phldb1, Phospho1, Pi4ka, Pkp2, Plaat3, Plat, Pnpla2, Popdc1, Popdc2, Ppfibp1,
Ppif, Ppp1cc, Prdx2, Prkra, Psma2, Psmc1, Psmd2, Psme1, Psme4, Ptgr2, Ptp4a3, Pxmp4, Rac1, Rapgef5, Rcan2, Resf1, Retreg1, Rfx7, RGD1561181, Rgs5, Rheb, Rpl32, Rpl35a, Rpl6, Rps10,
Rps15, Rps17, Rps3a, Rps7-ps20, RT1-Da, S100a4, Scn1b, Selenop, Selenow, Serf2, Serping1, Serpini2, Sert1, Sertad1, Sesn1, Shank3, Sik1, Slain2, Slc25a3, Slc4a3, Smad5, Smtn, Son, Sorbs1, Sparc,
Spop, Spsb1, Sptbn1, Stk10, Stx4, Suclg1, Sult1a1, Tcf4, Tcp11l2, Tfam, Tfrc, Tie1, Tle5, Tln1, Tmed2, Tmed9, Tmem252, Tmem82, Tnfrsf12a, Tnks2, Tnni3, Tns1, Tob2, Tpd52l1, Tpm1,
Tpt1, Trak2, Tsc22d1, Txnip, Ube2b, Ube2j2, Ugp2, Uqcrc2, Uqcrh, Urod, Utp3, Vdac2, Vegfa, Vegfb, Vim, Wipf3, Xirp1, Ybx1, Zfp36, Zfp36l2

Down-regulated or lower (304):
Fbxo7, Haus7, Cox14, Cavin3, Atp5f1a, Tmcc2, Mrps25, Mmp15, Atp5mc3, Znrf1, Nedd4, Mims1, Alas1, Ywhah, Lrrfip2, Ermard, Ppp1r14c, Prpsap2, Atraid, Sh3bgr, Tmem230, Pabir1, Tmed10, Mavs, Pacsin2,
Hmgn3, Irx4, Col4a5, Tacr1, Kcnk3, Nisch, Rnpep, Swi5, Smad4, LOC682217, Gga3, Arid2, Fhl2, Atp5pb, Agl, Zfp36l1, Mrpl18, Dnpep, Mrpl41, Hacd1, Pacc1, Rarres2, Plec, Nme2, Plpp7,
Ehd1, Sox18, Ddit4l, Mrpl42, Rsad2, Trim72, Calm3, Mrps30, Tnfsf12, Prph, Dram2, Pcbp1, Klc1, Timm23, Nlgn2, Tjp1, Ypel3, Phb2, Nptxr, Myadm, Lmod2, Snw1, Gja1, Nap1l4, Lyz2,
Hk1, Zfand6, S100a16, Ednra, Atp6v1c1, Bckdhb, Ndufs2, Sdhb, Gbe1, Ipo7, Ran, Pnrc1, LOC685548, Tsc22d4, Ndufa5, Clpx, Cep85, Txn1, Afg3l2, Pecr, Sf3b2, Macrod1, Tubb4b, Timm10, Psmb3,
Rpl29, Tcp1, Cisd1, Rbis, Eef1g, Ubl3, Arf4, Cd48, Sar1b, Hmga2, Qki, Ndufb11, Dync1li2, Stmn1, Nnt, Fam162a, Hspb3, Mdh2, Ehd4, Sparcl1, Ndufs7, Tceal9, Crat, Tigar, Trim35,
Anpep, Cryab, Atp5f1c, Papss1, Papolb, Coq7, Nipsnap1, Tprg1l, Pnrc2, Gfm1, Dusp2, Ssbp2, H1f0, Tceal8, Rbbp7, Akap4, Emc2, Tmem134, Pef1, Pitpnb, Tmem14c, Atp5mc1, Perp, Chordc1, LOC100910973,
Itm2c, Pklr, Timm8a1, Banf1, Mrps7, Cenatac, Wbp1l, Hadh, Ldb3, Fem1b, Pgam1, Vdac3, Puf60, Slc35f5, Papola, Rtl8a, Igfbp5, Pdia3, Rhot1, Rsl1d1, Ckap5, Mrps12, Ppp1r3c, Armc10, Eif4e,
Osbpl9, Irf7, Gask1b, Tmem38a, Nol3, Fblim1, Tagln2, Glod5, Acta1, Slc25a4, Paqr6, Bpgm, Agrn, Mtx2, Lage3, Isg20l1, Bzw2, Micos10, LOC690109, Anapc5, Klhl41, Etnk1, Myl3, Dst, Rpl23,
Col6a1, Alas2, Psmd6, Abtb2, Csde1, Cavin1, Smpd1, Pdp1, Rps8, Wsb2, Wls, Akap17a, Ctnnal1, Map4k3, Pfdn1, Eva1b, Id3, Mrpl28, Etfb, Pofut2, Ankmy2, Cox7a2l, Tspan3, Hspe1, Rrp7a,
Akr1a1, Cfl1, Rps19, Mrps16, Fez2, Gpc1, Tppp3, Hspb6, Srsf5, Zeb1, Arih2, Esd, Chd4, Mrfap1, Nfe2l2, C1h19orf12, Hnrnpm, Clcn1, Jup, Aifm1, Pyroxd2, Raly, Dynll1, Dlc1, Cox8b,
Adora3, Ybx3, Pln, Sgcb, Atp5po, Egln1, Yju2b, Psma5, Rraga, Inhbe, Wdr83os, Psma4, Dyrk2, Thada, Mrpl17, Tmem11, Rrad, Ndufb5, Copb2, Rnf128, Rbpms2, Schip1, Numa1, Dusp7, Bmpr1a,
Luc7l2, Tardbp, Rps20, Tpm4, Lix1l, Mtch2, Nrep, G0s2, Ndufv2, Sorbs2, Ankrd10, Tmod3, Ntmt1, Cxxc5, Pkdcc, Ppa1, St3gal6, Cdk11bl1, Bri3, Ino80c, Ccnt2, Cdc42, Vnn1, Cd1d1, Tmem50a,
Rps11, Ube2g2, Nup35, Rpp14
